Transcriptome Genetic Mutations Grm1 GSE155252 2
Mus musculus, Enrichr library RNAseq Automatic GEO Signatures Mouse

Study: GSE155252
Set type: genes differentially expressed between conditions of a GEO RNA-seq study

Up-regulated or higher (250):
Aldh1b1, Pkp2, Tmem181b-ps, F930015N05Rik, Eid2b, Erc2, Cys1, Hs3st6, Hspa1b, Prox1, Epb41l4a, Zbtb40, Sh3bp5l, Trmt44, Pisd-ps2, Mlh3, Pdk3, Hs3st5, Gm26587, Exog, Rnf122, Stam, Tmem215, Erhrt-ps, Atrip,
Uba5, Gskip, Letm2, Usf3, Gtf2h3, Rab27b, Stard5, St7, Elp6, Vamp1, GM17374, Vcpkmt, Fbxl13, Zfp966, Ogfod1, Pcdha3, Osbpl5, Pank3, Ypel4, Slc44a5, Tshb, Adprs, Hecw2, Poc5, Sap30l,
Bcl11a, Gabrb2, Brox, Adcy9, Rasl10a, Pgbd5, Hcn3, Tsen54, Osbpl6, Cttnbp2, H3c13, Dusp4, Arhgap20, D830039M14Rik, Gpr137c, Dnaaf10, Rfx2, Kcnv1, Mrgprc2-ps, Dok6, Ythdf1, Nos1ap, Fam43a, Tada3, Arid4a,
Zmat4, Hinfp, Pwp2, Rmnd5a, Prr11, Ulk3, Tigar, Senp5, Gm28042, Rps6kb1, Cmas, Pcdhga1, Acmsd, Inpp5j, Bcat1, Psd4, Pfas, Bhlhe22, Mycn, Tusc1, Ppfia2, Atad5, Eps8l1, Fos, Mtmr7,
Six6, Zmynd19, Oprl1, Cntnap5b, Ikzf1, Dhx16, Mcm6, Acot1, Gad2, Cnrip1, Dgkh, Map3k19, Nppb, Nacad, Syce2, Btrc, Stxbp5l, Kit, Tbl2, Srms, Wasl, Tiam2, Gnaz, Syndig1l, Capn1,
Adamts2, Grik2, Foxb1, Brf2, Uncx, Fv1, Csnk2a1, Gabrq, Htr1a, Csmd2, Ciita, Ptpro, Magi3, Rap2a, Uhrf2, Gm15697, Gm9762, Kcnk4, Ubash3b, Gbx1, Fut4, Cdk13, Pcdha7, Gabrg3, Suv39h2,
Siral2, Jun, Zfp804a, Gm14444, Ust, Dusp6, A830018L16Rik, Zcchc3, Usp10, Oprd1, Atad2, Polq, Traip, Zfp12, Syndig1, Mycl, 5730455P16Rik, Asb6, Kif21a, Cenpk, Ugcg, Gm10642, Rgs7bp, Cd200l1, Kpna1,
Kcnk10, Jdp2, Gm7162, Siah2, Nap1l3, Il11ra2, Shc2, Sox11, Gphn, Slc25a38, Prkab2, GM43796, Tmem117, Insm2, Arfgef3, Mmp16, Stc2, Atad2b, Akr1c18, Pgm3, Fam117b, Pcdh20, Wrnip1, Kynu, Lrfn5,
Fam185a, Rnf112, Rbm24, Phospho2, Psme2b, Vax1, Angptl6, Pagr1a, Ghsr, Krr1, Npy5r, Inka2, Rbms3, Zfp108, Mki67, Trappc5, Sorcs1, Nxph4, Klhl32, Nod2, Dram1, Lonrf1, Sntg1, Pcdhga6, Nif3l1,
Hsph1, Ccnyl1, Rbm18, Pde10a, Tlk2, Gm20683, Gbgt1, Frat1, Elavl2, Tcf24, Tnni2, 4933427D14Rik, Apol7e, Shoc2, Tmco6, Capn3, Pcdhb18, Nudt16l1, Snx29, Xlr3b, Ret, St8sia1, Nefm, Ankrd45, Zc3h15

Down-regulated or lower (250):
1600012H06Rik Abca4 Abcc4 Abhd2 Acaa2 Acacb Ace Adam17 Agtrap AI182371 Aldh1l2 Antxr1 Aph1c Aqp1 Arhgap9 Arhgef5 Atp6v0e BC017158 BC021767 BC021891 Bcam Bgn Brca2 Btd C030048H21Rik
Ca12 Ca14 Cc2d1b Ccdc141 Ccdc148 Ccdc59 Ccdc9b Ccl6 Cd59a Cd93 Cdr2 Cenpm Cep290 Cfap263 Cfap43 Cgnl1 Chrdl1 Chst7 Cideb Cldn1 Cldn2 Cldn3 Cldn34c1 Cmtm8 Cnmd
Col6a4 Col8a1 Col9a3 Cpne9 Crb3 Cryz Csrp2 Ctsc Ctsh Cxcl5 Cyp26a1 Cyp4f13 Defb11 Dennd1c Dnaaf1 Dnajb13 Dnase2a Dpep1 Dppa5a Drc1 Drc7 Dynlt4 Ecrg4 Efemp1 Lbp
Emb Emp2 Eno4 Enpp2 Eogt Ephx1 Epn3 Epyc Ercc6l Erlin2 Ezr F11r F5 Fam187b Fap Fcgbpl1 Fkbp9 Folr1 Frrs1 Fsbp Fuca1 Fxyd1 Fzd4 Gas6 Glb1l2
Glrp1 Gm1110 Gm14113 Gm3604 Gm5617 GM9747 Gm9996 Gnmt Gpnmb Hadh Hbb-bs Hbb-bt Hdhd3 Heg1 Heph Heyl Hfe Hspg2 Igtp Il2rb Impg2 Inmt Ins2 Kcne2 Kcnj13
Kl Krt18 Lama5 Larp1b Lgals3bp Llph-ps2 Loxl4 Lratd2 Ltbr Ltc4s Mad2l2 Marveld1 Mccc1 Mest Mfrp Mmp14 Mmut Mr1 Msrb3 Mycbpap Myh11 Myl1 Myo10 Myo7a Notch2
Npr1 Nqo1 Nrde2 Ogfod3 Or51a8 Parp4 Pcolce Pcolce2 Pecam1 Perp Phactr4 Pir Plpp1 Pls1 Plvap Pm20d1 Polr1has Pon1 Ppp1r15a Prlr Prorsd1 Psd2 Ptgs1 R3hcc1 Rara
Rarres2 Rbm43 Rd3 Reck Rnaset2b Rom1 RP23-313J14.7 Scube3 Sla Septin10 Serhl Serpinb1b Sfrp1 Sfrp5 Sh3d19 Slc12a4 Slc16a2 Slc16a8 Slc16a9 Slc17a8 Slc23a2 Slc28a3 Slc2a12 Slc2a2 Slc31a1
Slc37a2 Slc39a12 Slc4a2 Slc4a5 Slc6a20b Slc7a10 Slco1c1 Smo Smpdl3a Sod3 Sostdc1 Spint2 Ssu2 Stac3 Steap1 Steap2 Steap4 Sulf1 Syde1 Tapbp Tcfl5 Tcn2 Thap3 Thbs1 Tm9sf1
Tmem102 Tmem176b Tmem184a Tmem190 Tmem221 Tmem98 Tnfrsf1a Tpk1 Tpm2 Trim12c Trpv4 Ttr Tulp3 Vasn Vegfc Wdr25 Wfdc2 Yif1a Zbp1 Zfand1 Zfhx3 Zfp185 Zfp408 Zfp467 Zfp764l1
